Organism: Mus musculus
Source: Enrichr library RummaGEO DrugPerturbations 2025
Set type: genes differentially expressed after treatment with a drug or compound
Resource: https://rummageo.com/

Up-regulated or higher (344):
Erln, Mctp1, Lrp1, Msn, Svep1, Gucy1b1, Selenon, Rhobtb1, Ptpre, Hal, Igfbp7, Axl, Sirpa, Timp1, Mmp2, Cdhr5, Sh3pxd2b, Cxcl16, Hdac7, C3ar1, Cx3cr1, Antxr1, Rhoj, Sorbs3, Phldb2,
Bmp1, Pkd2, Itgav, Galnt2, Eng, Col3a1, Camk2n1, Itgb1, Ggta1, Ppp1r12c, Serpine2, Tbc1d1, Tcf21, Emcn, Ccr2, Map3k20, Adgrf5, Ldlrad4, Msrb3, Hip1, Fxyd5, Igf1r, Nin, Mxra7, Cped1,
Il33, Sdc3, Atp1b2, Cxcl12, Apoe, Lars2, Slc39a6, Capn5, Lamb1, Igfbp4, Foxf2, Tmem176b, C1qc, Sulf1, Akap12, Hdac9, Tgfbr3, Rbpms, Myo15b, Il6st, Rgma, Lpp, Nr1d2, C1qb, Cald1,
Amotl1, Pros1, Lhfpl1, Emilin1, Pdlim3, App, Dpt, Synm, Col5a3, Nav3, Fstl1, Acta2, Sparc, Bicc1, Plekho2, Tgfbr2, Lama4, Col15a1, Myl9, Itga5, Tead1, Fam124a, Loxl1, Csrp1, Hhipl1,
Pxdn, Syne1, Bmp7, Tacr2, Cacna1h, Cd55, Pdzrn3, Ppp1r18, Pdlim7, Gcnt2, Ccbe1, Map7d1, Aldh1a3, Plcb1, Abcc9, Pdgfc, Speg, Fam20c, Itgb2, Lox, Rasa3, Tmem52b, Hgf, Pgm5, Timp3,
Col1a1, Col5a2, Entpd1, Rnf144a, Shank3, Lsp1, Dio2, Ltbp3, Cnn3, Chl1, Serpinh1, Sod3, Ppfibp1, Stxbp1, Slco2a1, Kcnma1, Fermt2, Nab2, Medag, Atosa, Arhgef25, Fgl2, Utrn, Ccdc9b, Postn,
Nrp2, Arid5b, Hspa12a, Mmp19, Col4a1, Rab31, Csf1r, Mmp13, Dsg2, Adamts2, Sorbs1, Ms4a7, Cacnb2, Col5a1, Cadm3, Wfdc12, Mylk, Fam3c, Itga1, Rgl1, Grem2, Lama2, Sdk2, Tenm3, Fn1,
Igf1, Syne3, Map1b, Lgmn, Cyyr1, Col6a3, Meis2, Actg2, Cyth4, Kcne4, Pdgfrb, Hspb7, Ddr2, Clip4, Igfbp5, Plekho1, Fbxl20, Map4k4, Adamdec1, Chst12, Cacna2d1, Hic1, C1qa, Tpm1, Lats2,
Tpm2, Cemip, Slc43a2, Dysf, Col6a1, Dab2, Bmp4, Mafb, Filip1, H6pd, Mrc2, Marcksl1, Pcdh7, Anxa1, Gja1, Evc2, Crispld2, St3gal1, Arrdc3, F2r, Serping1, Slit3, Plvap, Vsir, Itpripl2,
Ccdc80, Grem1, Lama3, Gucy1a1, Vim, Dbp, Rtn4, Dpysl3, Adgrf1, Itpkb, Lix1l, Inhba, Gnai1, Colec12, Pdpn, Plpp3, Apobr, Trps1, Podxl, Cul9, Aldh1l2, Wwtr1, Map1a, Ehd2, Rspo3,
Ltbp1, Zfp37, Ppp1r12b, Pde1a, Ptprm, Tacr1, Itgb8, Pla2g7, Clic4, Filip1l, Synpo2, Sfrp1, Heg1, Adam19, Zcchc24, Hmcn2, Cp, Vwf, Rftn1, Gpr137b, Osmr, Col8a1, Olfm1, Gpc1, Camk2g,
Stab1, Rnf150, Nbl1, Muc1, Adra2a, Zeb2, Mgp, Tshz2, Fgfr1, Tagln, Lamc2, Sema3a, Mmp10, Tgm2, Tbc1d9, Mrc1, Lgi2, Bmp3, Mcam, Diras2, Tns2, Des, Rims1, Epn2, Arhgef17,
Vcan, Pmepa1, Mxra8, Col18a1, Flna, Bgn, Pdk4, Pla2g15, Zbtb4, Col4a2, Gpnmb, Timp2, Jcad, Itgam, Nexn, Nr1d1, Apobec1, Pla2r1, Pcolce, Itgb3, Col1a2, Lmod1, Hspa2, Sdk1, Hand2,
Nid1, Col6a2, Kcnj8, Cd44, Lamc1, Penk, Cdh5, Pakap, Zeb1, Pdgfra, Cavin1, Vcl, Cd93, Rbms1, Rerg, Hspg2, Tmem95, Tnc, Mustn1

Down-regulated or lower (133):
- Aadac (arylacetamide deacetylase)
- Acat1 (acetyl-Coenzyme A acetyltransferase 1)
- Acly (ATP citrate lyase)
- Acsm3 (acyl-CoA synthetase medium-chain family member 3)
- Akr1b1 (aldo-keto reductase family 1 member B)
- Aldob (aldolase B, fructose-bisphosphate)
- Arhgef38 (Rho guanine nucleotide exchange factor 38)
- Atp5f1b (ATP synthase F1 subunit beta)
- Atp5f1d (ATP synthase F1 subunit delta)
- Atp5pd (ATP synthase peripheral stalk subunit d)
- Banp (BTG3 associated nuclear protein)
- Bdp1 (B double prime 1, subunit of RNA polymerase III transcription initiation factor IIIB)
- Bpnt1 (3'(2'), 5'-bisphosphate nucleotidase 1)
- C2cd4a (C2 calcium-dependent domain containing 4A)
- Ca2 (carbonic anhydrase 2)
- Cacybp (calcyclin binding protein)
- Camk1d (calcium/calmodulin-dependent protein kinase ID)
- Casd1 (CAS1 domain containing 1)
- Ccdc117 (coiled-coil domain containing 117)
- Ccdc142 (coiled-coil domain containing 142)
- Cdx1 (caudal type homeobox 1)
- Cftr (CF transmembrane conductance regulator)
- Chchd10 (coiled-coil-helix-coiled-coil-helix domain containing 10)
- Chordc1 (cysteine and histidine rich domain containing 1)
- CKMT1B
- Cluh (clustered mitochondria homolog)
- Cmtr2 (cap methyltransferase 2)
- Cntd1 (cyclin N-terminal domain containing 1)
- Cox7a1 (cytochrome c oxidase subunit 7A1)
- Cplx3 (complexin 3)
- Csrp2 (cysteine and glycine-rich protein 2)
- Cth (cystathionine gamma lyase)
- Dlat (dihydrolipoamide S-acetyltransferase)
- Dnah8 (dynein, axonemal, heavy chain 8)
- Dnaja1 (DnaJ heat shock protein family (Hsp40) member A1)
- Eef1b2 (eukaryotic translation elongation factor 1 beta 2)
- Eef1g (eukaryotic translation elongation factor 1 gamma)
- Eno3 (enolase 3, beta muscle)
- Fam3d (FAM3 metabolism regulating signaling molecule D)
- Fasn (fatty acid synthase)
- Fastkd5 (FAST kinase domains 5)
- Fgfbp1 (fibroblast growth factor binding protein 1)
- fh (fetal hematoma)
- Fkbp4 (FK506 binding protein 4)
- Fpr2 (formyl peptide receptor 2)
- Gabrg1 (gamma-aminobutyric acid type A receptor subunit gamma 1)
- Gatm (glycine amidinotransferase (L-arginine:glycine amidinotransferase))
- Ghitm (growth hormone inducible transmembrane protein)
- Hao2 (hydroxyacid oxidase 2)
- Hexb (hexosaminidase B)
- Hid1 (HID1 domain containing)
- Hspa4l (heat shock protein 4 like)
- Hspa8 (heat shock protein family A (Hsp70) member 8)
- Hspa9 (heat shock protein family A (Hsp70) member 9)
- Hspd1 (heat shock protein 1 (chaperonin))
- Hspe1 (heat shock protein 1 (chaperonin 10))
- Htr4 (5 hydroxytryptamine (serotonin) receptor 4)
- Idh3a (isocitrate dehydrogenase 3 (NAD+) alpha)
- Idh3b (isocitrate dehydrogenase 3 (NAD+) beta)
- Il18 (interleukin 18)
- Ipo7 (importin 7)
- Isyna1 (myo-inositol 1-phosphate synthase A1)
- Kcne3 (potassium voltage-gated channel, Isk-related subfamily, gene 3)
- Kpna2 (karyopherin subunit alpha 2)
- Larp4 (La ribonucleoprotein 4)
- Dld (dihydrolipoamide dehydrogenase)
- Lipg (lipase G, endothelial type)
- Mak16 (MAK16 homolog)
- Maoa (monoamine oxidase A)
- Maob (monoamine oxidase B)
- Mdh1 (malate dehydrogenase 1, NAD (soluble))
- Mecr (mitochondrial trans-2-enoyl-CoA reductase)
- Mrpl12 (mitochondrial ribosomal protein L12)
- Mrpl34 (mitochondrial ribosomal protein L34)
- Mrpl45 (mitochondrial ribosomal protein L45)
- Mrs2 (MRS2 magnesium transporter)
- Ndufa10 (NADH:ubiquinone oxidoreductase subunit A10)
- Ndufaf4 (NADH:ubiquinone oxidoreductase complex assembly factor 4)
- Ndufs8 (NADH:ubiquinone oxidoreductase core subunit S8)
- Nhp2 (NHP2 ribonucleoprotein)
- Nipsnap1 (nipsnap homolog 1)
- Nop58 (NOP58 ribonucleoprotein)
- Nox1 (NADPH oxidase 1)
- Nr5a2 (nuclear receptor subfamily 5, group A, member 2)
- Nxpe2 (neurexophilin and PC-esterase domain family, member 2)
- Nxpe4 (neurexophilin and PC-esterase domain family, member 4)
- Otc (ornithine transcarbamylase)
- Pcca (propionyl-Coenzyme A carboxylase, alpha polypeptide)
- Piga (phosphatidylinositol glycan anchor biosynthesis, class A)
- Plcxd2 (phosphatidylinositol-specific phospholipase C, X domain containing 2)
- Plekha8 (pleckstrin homology domain containing A8)
- Ppa1 (pyrophosphatase (inorganic) 1)
- Ppia (peptidylprolyl isomerase A)
- Rab5if (RAB5 interacting factor)
- Rack1 (receptor for activated C kinase 1)
- Rims4 (regulating synaptic membrane exocytosis 4)
- Rpl30 (ribosomal protein L30)
- Rpl41 (ribosomal protein L41)
- Rplp0 (ribosomal protein lateral stalk subunit P0)
- Rps10 (ribosomal protein S10)
- Rps19 (ribosomal protein S19)
- Rps2 (ribosomal protein S2)
- Rps24 (ribosomal protein S24)
- Rps28 (ribosomal protein S28)
- Rps5 (ribosomal protein S5)
- Rps6 (ribosomal protein S6)
- Rps7 (ribosomal protein S7)
- Rsl24d1 (ribosomal L24 domain containing 1)
- Samm50 (SAMM50 sorting and assembly machinery component)
- Sdhd (succinate dehydrogenase complex, subunit D, integral membrane protein)
- Sfpq (splicing factor proline/glutamine rich (polypyrimidine tract binding protein associated))
- Slc1a1 (solute carrier family 1 (neuronal/epithelial high affinity glutamate transporter, system Xag), member 1)
- Slc30a10 (solute carrier family 30, member 10)
- Slc35a1 (solute carrier family 35 (CMP-sialic acid transporter), member 1)
- Slc37a2 (solute carrier family 37 (glycerol-3-phosphate transporter), member 2)
- Slc5a8 (solute carrier family 5 (iodide transporter), member 8)
- Strbp (spermatid perinuclear RNA binding protein)
- Sult1a1 (sulfotransferase family 1A, phenol-preferring, member 1)
- Tcp1 (t-complex protein 1)
- Tfrc (transferrin receptor)
- Tifa (TRAF-interacting protein with forkhead-associated domain)
- Trim2 (tripartite motif-containing 2)
- Trp53i11 (transformation related protein 53 inducible protein 11)
- Trpm6 (transient receptor potential cation channel, subfamily M, member 6)
- Tufm (Tu translation elongation factor, mitochondrial)
- Uap1 (UDP-N-acetylglucosamine pyrophosphorylase 1)
- Ugdh (UDP-glucose dehydrogenase)
- Uqcrb (ubiquinol-cytochrome c reductase binding protein)
- Uqcrfs1 (ubiquinol-cytochrome c reductase, Rieske iron-sulfur polypeptide 1)
- Uspl1 (ubiquitin specific peptidase like 1)
- Utp20 (UTP20 small subunit processome component)
- Yars1 (tyrosyl-tRNA synthetase 1)
- Zan (zonadhesin)

Gene list: GSE136397 1 V 0 DEXTRAN MOUSE
Study: GSE136397
